Gene list: GSE149468 Fasting-2Hrs Mm Brain
Species: Homo sapiens
Database: Enrichr library Diabetes Perturbations GEO 2022
Study: GSE149468
Set type: genes differentially expressed in disease samples or models against controls
Resource: https://appyters.maayanlab.cloud/#/Gene_Expression_T2D_Signatures

Up-regulated or higher (169):
ACSM3, ADAMTS19, ANKRD31, APOM, AQP3, AQP9, AREG, ATP10B, B3GNT5, BNC2, BPIFC, BTBD8, C1QTNF3, CAPN6, CAPNS2, CASR, CCDC142, CCDC89, CCL7, CDC20B, CDCP1, CHMP4C, CLCF1, CLDN20, COL14A1,
DDIAS, DNAH11, DNASE1L3, DSC2, EDARADD, EGF, EHF, EPHX3, EQTN, ESCO2, FABP1, FABP2, FABP6, FEZF1, FOXR1, FOXR2, FPR1, FUT4, FXYD4, GATA5, GBGT1, GCNT7, GCOM1, GJA8, GP1BA,
GPR63, GPRC5D, GRIN3B, GRM6, GTF2A1L, GTSE1, GUCY2F, HAS1, HGD, HMGA2, HOXB4, HSD17B13, IL20RB, IL2RB, INCA1, IRAK4, ITGA2, KIF15, KLHL10, KLHL30, L1TD1, LENEP, LMAN1L, LOX, LRRC15,
LRRC31, LRRC36, LRRIQ3, MAP3K7CL, MCOLN3, MIP, MS4A15, MST1R, MYCT1, MYH13, MYOCD, NAALADL1, NANP, NEK2, NGF, NHLRC4, NLRC4, NOX4, NOXRED1, NPVF, NXF2, NXPE2, PAPLN, PAPPA, PATL2,
PAX2, PCDH12, PDE6C, PIEZO2, PLA2G2F, PLA2R1, PLAUR, PMFBP1, PPP1R1C, PPP1R3A, PRAM1, PRODH2, PRR11, PSTPIP2, PTK6, RAB38, RAB42, RBM44, RBMXL2, REG4, RHAG, ROR2, RSPO4, SCTR, SERPINE1,
SH2D6, SLC25A21, SLC28A1, SLC35G3, SLC3A1, SLC47A2, SLC9A4, SLPI, SMCO2, SMIM9, SMPX, SNURF, SPAG16, SPC25, SPDL1, SPNS3, SPO11, SRPX, SSTR4, TAL2, TDRD9, TEKTL1, TEX14, TEX15, TICRR,
TIGIT, TLL2, TLR5, TLR9, TMC1, TMEM239, TNNI3K, TRIM52, TSPEAR, UNC45B, UNC93A, USH1C, VAX2, VDR, VWCE, WDR72, WIF1, XKR7, ZBED6

Down-regulated or lower (162):
ABHD15, ADGRF2P, AGR2, ANGPTL3, ANKRD66, ANXA8, APOF, AQP5, AQP6, ASGR1, ASPN, ATF3, BARD1, BIRC7, BPIFA1, BPIFB3, C1QL4, C1QTNF9, C5AR1, CARD14, CCDC152, CCDC69, CCL17, CCNB1IP1, CCR1,
CD200R1, CD247, CD7, CEL, CELA2A, CELA3B, CIMAP1D, CLPS, CNKSR1, CPA1, CTRB1, CTRL, CYP1A1, CYP2R1, CYTIP, DBH, DLX4, DMRTA1, EPSTI1, ERP27, F12, F13A1, FAM229A, FFAR2, FOXQ1,
FOXS1, FXYD3, GABRA6, GABRR1, GCHFR, GDF1, GLB1L2, GP2, GPR84, GUCA1A, HNF1B, HOXA1, HOXD1, IGFLR1, IL1B, ITGAL, ITGB1BP2, KISS1, KLF1, KLK1, KLKB1, KRT15, LACTBL1, LCN2, LIPH,
LRG1, LRRC17, LRRC46, LST1, LY6G6D, MACC1, MEF2B, MLF1, MOGAT1, MRAP, MS4A1, MUC5B, MX2, MYL2, NANOG, NRL, NUP62CL, NXNL2, OAZ3, OBP2A, OBP2B, OPN1MW, OPTC, P2RX1, P2RX5,
PARPBP, PAX1, PDIA2, PIWIL1, PMP2, PNLIPRP1, PPP1R17, PPP1R42, PROM2, PRSS2, PRSS41, PSMB9, PTPRCAP, PTX4, RAB17, RGS13, RHD, RIBC1, RPGRIP1, S100A9, SCARA5, SLAMF7, SLC22A1, SLC22A12, SLC43A3,
SLC5A8, SLC6A5, SNX31, SOCS1, SOX7, SPEM1, SPIC, SPP2, STOML3, SYCN, TEKT4, TFEC, TFF2, TFPI2, THEMIS, TLR6, TMCO2, TMEM221, TMEM38B, TMEM45A, TMPRSS6, TNNI2, TPO, TREML2, TRIML2,
TRPA1, TUBAL3, UCP1, UGT2A1, USH1G, VMO1, WFDC3, WFIKKN1, XIRP2, ZAR1, ZAR1L, ZSCAN5B
